Organism: Homo sapiens
Source: Enrichr library MCF7 Perturbations from GEO
Set type: genes differentially expressed in MCF7 cells after a perturbation
Resource: http://www.ncbi.nlm.nih.gov/geo/

Up-regulated or higher (327):
AARS1, AATF, ACTBP9, ACTN4, ADO, ADRM1, AGPAT2, ALYREF, AMPD2, ANHX, AP2S1, APRT, ARHGDIA, ARMCX3, ARMCX6, ARPC2, ARPC4, ATP5F1B, ATP5F1E, ATP5MC2, ATP5ME, ATP5MG, ATP5MK, ATP6V0B, B4GALT1,
BAG1, BAG3, BCAP31, BCAS3, BLVRB, BOLA2, C11ORF48, C12orf57, CA12, CALCOCO1, CCDC47, CCND1, CCT2, CCT3, CCT5, CCT7, CD63, CDH1, CEBPB, CFL1, CHMP1A, CIB1, CISD1, CKS1B, CMBL,
COX4I1, COX5B, COX6A1, COX6B1, CSK, CXXC5, CYB561, CYBA, DBI, DDOST, DDX20, DDX21, DDX24, DDX41, DKC1, DNAJA3, DNASE2, E2F4, ECHS1, EEF1A1P9, EEF1A2, EEF1B2, EEF1D, EEIG1, EIF3CL,
EIF3E, EIF4A3, EIF4G1, ELOB, EPCAM, EXOSC4, FAM50A, FARSA, FASN, FAU, FBL, FBP1, FIS1, FKBP4, FNDC10, GATA3, GGCT, GPAA1, GPX4, GTF2H3, GTPBP4, H2AC19, H2AJ, H2AX, H2AZ1,
H2BC6, HK1, HMGN2, HNRNPA1P10, HNRNPAB, HNRNPK, HSBP1, HSP90AA1, HSPA8, HSPB8, HSPE1, IER3, IFI30, IFITM2, IGFBP4, IMP4, IMPDH2, IRX3, ITPK1, JUND, KCNK6, KPNA2, KPNB1, KRT19, KRT8,
LAPTM4A, LDOC1, LOC100289333, LOC440434, LOC642533, LY6E, MALAT1, MANSC1, MARCKSL1, MAX, MDK, MIF, MIR1244-3, MISP, MLPH, MPV17L, MREG, MRPL14, MRPL36, MRPL41, MRPS2, MT-CO2, MYL12A, MYL6, MZT2A,
NACA, NACA4P, NCBP2AS2, NDUFA1, NDUFA13, NDUFAB1, NDUFB1, NDUFB10, NDUFB2, NDUFB9, NDUFC2, NDUFS5, NDUFS6, NHERF1, NHP2, NME1, NME1-NME2, NOL11, NOP53, NOSIP, NPDC1, NPIPB5, NPM1, NQO1, NUCLEOLIN,
NUTF2, OAZ1, OPHN1, ORC6, P4HB, PA2G4, PCNA, PDAP1, PEBP1, PEMT, PFDN4, PFDN5, PFKL, PFN1, PGAM1, PKD1P1, PKM, PNN, POLR2E, POLR2H, POP7, PPIB, PPIF, PPP4C, PRDX5,
PRELID1, PRMT1, PRR11, PRR13, PSAP, PSMB6, PSMC4, PSMD4, PTGES3, PTMA, PTMAP5, PTRH2, PUF60, RAB1B, RAD51C, RAN, RET, RHOB, RHOD, RNPS1, RPL10A, RPL17, RPL18AP3, RPL19, RPL22,
RPL22L1, RPL24, RPL28, RPL34, RPL36, RPL36AL, RPL37, RPL39, RPL41, RPL7, RPL9, RPLP2, RPN2, RPP40, RPS11, RPS12, RPS14, RPS15A, RPS19, RPS2, RPS20, RPS25, RPS26, RPS28, RPS3,
RPS5, RPS6, RPS7, RPSA, S100A11, SAC3D1, SDF2L1, SEC11A, SEC13, SEC61B, SEC61G, SEM1, SEPHS2, SF3B5, SIAH2, SLC22A5, SLC25A39, SLC25A5, SLC25A6, SLC3A2, SLC52A2, SLC7A5, SLIRP, SNHG1, SNHG15,
SNHG16, SNRPB, SNRPD2, SNRPF, SNRPG, SOD1, SRM, SRSF1, SRSF2, SRSF7, SSR4, STARD10, STUB1, SULF2, SUMO4, SYNGR2, TBCA, TFF1, TFRC, TMED9, TMEM14C, TMEM179B, TMEM64, TMSB10, TOMM34,
TOMM40, TOP1, TPBG, TPD52L1, TRIM16, TRIM28, TSEN54, TSKU, TUBA1B, TUBB, TUBB3, TUBB4B, U2AF1, UBE2M, UGCG, UNG, UQCR10, UQCRH, UQCRQ, VKORC1, WAC-AS1, XBP1, YTHDF1, ZNF146, ZNF665,
ZNG1A, ZNG1F

Down-regulated or lower (273):
ABITRAM, ACLY, ACTB, ADRA2C, AHCYL1, ALDH6A1, ALDOA, ANXA7, AP1M2, AP3S2, APPBP2, ARL6IP1, ARPC3, ATP5F1C, ATP6V1A, BAMBI, BCAR3, BMF, BRD2, BRIP1, BSG, BTBD6, BTF3, BTG1, BZW1,
BZW2, C6orf62, CAPZB, CBX6, CCNG1, CCT8, CD24, CD55, CDC25B, CDC42SE1, CDH3, CDKN1B, CERS2, CKMT1A, CLDN3, CLSTN1, CMC2, COPS5, COX6C, COX7A2, COX7B, COX8A, CPNE3, CSRP1, CTNNA1,
CYP1A1, CYP1B1, DAZAP2, DDIT4, DDR1, DHX40, DNAJA1, DNAJC1, DPM1, DSG3, DYNC1LI1, EEF1A1, EEF1G, EFNA1, EIF2A, EIF3H, EIF3I, EIF4G2, EPHB4, EPR1, ERGIC1, ERH, FAM107B, FAM220A, FTH1,
FTH1P5, GALNT6, GLO1, GNA13, GNG5, GNPNAT1, GRN, GSTM3, H1-0, H1-10, H2AC6, H2BC12, H2BC21, H2BC7, H2BC8, H3-3B, H3P6, HACD3, HDGFL3, HNRNPH1, HSPA1A, HUWE1, ID2, ID3, IDH1,
IFI6, IFITM3, IRF2BPL, ITM2B, JUP, KDELR1, KIF5B, KRT18, LAMTOR1, LGALS3, LOC100288985, LOC100505497, LOC100505937, LOC100506614, LRATD2, LTAP1, LYPD3, M6PR, MCM2, METRNL, MGST1, MLF2, MPHOSPH10, MRPL3, MRPS33,
MT-ATP6, MT-CO1, MT-ND3, MT2A, MYH9, MYL12B, MYO1B, NAA20, NAP1L1, NBPF20, NCOA3, NDUFB11, NEDD8, NEK7, NFKBIA, NHSL3, NME4, NME7, NONO, NPTN, NRAS, OAT, OST4, PABPC1, PABPC3,
PAPSS1, PCBP2, PCDH10, PDZD11, PFN2, PIK3R3, PLD3, PLEKHF2, PNRC1, PPDPF, PPIA, PPP1CB, PPP1CC, PPT1, PRDX3, PRELID3B, PRR15L, PSMD6, PTPA, RAB14, RAB5C, RAB6A, RAB8A, RACK1, RAD21,
RBM4, RCC2, RHOA, RNF43, RPL10, RPL12, RPL13, RPL13A, RPL13AP6, RPL14, RPL15, RPL21, RPL23A, RPL26, RPL27, RPL29, RPL30, RPL32, RPL35, RPL36A, RPL37A, RPL38, RPL4, RPL5, RPL6,
RPL7A, RPL8, RPLP0, RPLP0P6, RPN1, RPS13, RPS14P3, RPS15, RPS16, RPS18, RPS24, RPS27, RPS3A, RPS4X, RPS8, RPS9, RRM2, RTRAF, RXRA, S100A14, S1PR3, SCD, SCRN1, SDC4, SEC22B,
SEPTIN9, SERINC1, SERINC3, SERINC5, SHISA5, SLC30A2, SLC39A6, SLC44A2, SLC71A1, SMYD1, SNRPC, SORT1, SPCS1, SPINT2, SRP14, ST6GALNAC2, ST7L, STAG2, SUMO2, SUMO3, SYTL2, TAGLN2, TBC1D9, TCEAL1, TCEAL3,
THOC7, TIMP3, TM7SF2, TMEM147, TMEM184B, TMSB4X, TNFRSF11B, TOB1, TPT1, TRAPPC1, TRIM25, TRIM37, TRPS1, TSG101, UBC, UCP2, USP10, YWHAE, YWHAZ, ZDHHC12, ZMYND8, ZNF217, ZWINT

Gene set: estrogen (estradiol) (tamoxifen  GSE26459 mcf7:42
Study: GSE26459
